BRD-K65617817
Homo sapiens, Harmonizome dataset LINCS L1000 CMAP Chemical Perturbation Consensus Signatures

Set type: small molecule perturbation
Association: gene-small molecule associations by differential expression of gene following small molecule perturbation
Measurement: gene expression by L1000 assay

Increased expression (12):
- FGFR2 (fibroblast growth factor receptor 2)
- TADA2A (transcriptional adaptor 2A)
- GSTZ1 (glutathione S-transferase zeta 1)
- ARPP19 (cAMP regulated phosphoprotein 19)
- SLC27A3 (solute carrier family 27 member 3)
- ST6GALNAC5 (ST6 N-acetylgalactosaminide alpha-2,6-sialyltransferase 5)
- TLR8 (toll like receptor 8)
- TMC5 (transmembrane channel like 5)
- XIC (X chromosome inactivation center)
- FLAD1 (flavin adenine dinucleotide synthetase 1)
- SPOCK2 (SPARC (osteonectin), cwcv and kazal like domains proteoglycan 2)
- TLR7 (toll like receptor 7)

Decreased expression (28):
RPS4Y1, NPRL2, RPL28, RPS5, LRRC17, RPL31, RPL18, RPS19, ADARB2, RPL37A, ZFY, RTF2, EEF1A1, MRPS30, RPSA, ZNF134, PNKP, RPL34, UTY, SMNDC1, RPL7A, EIF1AY, TSPAN5, RPL13A, RPL23A,
TTTY15, MTA1, MYNN
